Organism: Mus musculus
Source: Enrichr library Drug Perturbations from GEO 2014
Set type: genes differentially expressed after treatment with a drug or compound
Resource: http://www.ncbi.nlm.nih.gov/geo/

Up-regulated or higher (317):
3000002C10Rik, Actg1, Actr3, Adam10, Agpat4, Agr2, Ahsa1, AI661453, Akr1b8, Aldoa, Anp32b, Anxa10, Anxa2, Anxa3, Ap1s1, Aplp2, Aprt, Arf1, Atp5f1a, Atp5f1b, Atp5f1c, Atp5f1d, Atp5mc3, Atp5mj, Atp6v1f,
Bag3, Bcl3, Bglap3, Birc5, Bok, Cacybp, Calr, Capg, Ccl20, Ccnd2, Cct5, Cd151, Cd164, Cdc37, Ceacam1, Cgref1, Chchd2, Chmp4b, Chordc1, Cib1, Cisd1, Cldn7, Clps, Clta, Cnih1,
Cnppd1, Col18a1, Cops6, Cops7a, Cotl1, Cox17, Cox5a, Cox7a2, Creld2, Cst13, Ctsb, Ctse, Cwh43, Cym, Cyp2c65, Cyp2c66, Dad1, Dazap2, Ddit4, Degs2, Derl2, Dmbt1, Dnaja1, Dnajb1, Dynll1,
Eef2, Eif1, Elof1, Epb41l4b, Ephx2, Esd, F11r, Fam20b, Fam3b, Fam3c, Far1, Fbxo2, Ftl1, Ftl2-ps, Galnt3, Gkn2, Gm10653, Gm11545, Gm15645, Gm6462, Gng5, Golm1, Gprc5a, Gpx1, Gpx2,
Grcc10, Gsta1, Gsta2, Gsta3, Gsta4, Gstm1, Gstm3, Gsto1, Gstp1, H1f8, H2-D1, H2-D4, H2-K1, H2-Q10, H2-Q2, H2-Q5, H2-Q7, H2-T23, H2-T27, H2az1, H2bc12, H2bc14, H2bc26, H3c14, H4c4,
Hacd3, Hba-a1, Hba-a2, Hbb-b1, Herpud1, Hint1, Hmga1, Hnrnpa3, Hnrnpab, Hnrnpk, Hsd17b11, Hsp90aa1, Hsp90ab1, Hsp90b1, Hspa1a, Hspa1b, Hspa5, Hspa8, Hspa9, Hspd1, Hspe1, Hsph1, Ier3ip1, Ifi30, Ighm,
Igsf5, Il33, Ints2, Kpna2, Krt18, Krt20, Krt7, Lamc2, Lamp1, Lars2, Lasp1, Ldha, Lgals3bp, Lgals4, Lgr6, Lmna, Lmo4, LOC100503217, Lsr, Lxn, Ly6d, Ly6e, Ly6k, Lypd8, Lypd8l,
Macc1, Mdh2, Mfge8, Mgst2, Mia2, Mogat1, Mogat2, Mogs, Mrpl28, Mrpl43, Muc5ac, Ndrg1, Ndufc1, Nfe2l2, Nop2, Nudc, Nupr1, Oasl1, Oaz1, Odc1, Onecut2, Ostc, Paox, Parm1, Pdap1,
Pde1a, Pdia6, Pdlim1, Pgcka1, Pgk1, Phgr1, Phlda1, Pigr, Plac8, Plaur, Plekhb2, Plet1, Plscr1, Polr2g, Pomp, Pparg, Ppp1r14b, Prap1, Prdx1, Prdx6, Prkcsh, Prxl2a, Psca, Psmd3, Ptprz1,
Rab5if, Rack1, Ran, Rbp1, Reg1, Reg3g, Rhoc, Rn28s1, Rnaset2b, Rpl13a, Rpl34, Rpl37, Rpl37a, Rpl38, Rpl7a, Rpl8, Rplp0, Rps13, Rps14, Rps19, Rps2, Rps23, Rps26, Rps3, Rps9,
Rrbp1, S100a6, Sdcbp, Sdcbp2, Sdhd, Sema7a, Sfn, Sh3bgrl3, Shisa5, Slc25a3, Slc35c1, Slc39a11, Slc39a4, Slk, Smim22, Snrpg, Sod1, Spcs1, Sprr1a, Sprr2a1, Sptssb, Sqstm1, Srxn1, Stard10, Sumo1,
Suox, Syvn1, Tagln2, Taldo1, Tcf23, Tesc, Tff2, Tgoln1, Timm17a, Tm4sf5, Tm9sf3, Tmed10, Tmed3, Tmem208, Tmem54, Tmsb4x, Tnfrsf12a, Tomm7, Tpm3, Tra2a, Traf4, Tspan1, Tspan13, Tspan8, Tspo,
Tuba1c, Tuba3a, Tuba4a, Tubb2a, Tubb4b, Tubb5, Txndc17, Ubc, Ube2s, Ugt1a6b, Uqcrh, Vopp1, Vsig2, Wfdc18, Ywhah, Zfpm1, Zyx

Gene set: tamoxifen mus musculus gpl7202 gse29715 chdir
Study: GSE29715
